Gene set: CTSL
Species: Homo sapiens
Database: Harmonizome dataset LINCS L1000 CMAP CRISPR Knockout Consensus Signatures
Link: https://ncbi.nlm.nih.gov/gene/1514
Set type: gene perturbation
Association: gene-gene associations by differential expression of gene A following perturbation of gene B
Measurement: gene expression by L1000 assay

Increased expression (248):
CHAC1, ASNS, ATF3, FABP5, ASS1, CXCL8, ADH1B, LCN2, TSPAN13, ALDH1A1, HSPB1, KRT19, TSPAN8, HSPB8, CTH, LEF1, ADIRF, SLC7A11, CCN2, AGR2, STK26, SLC38A2, PTGS2, COL14A1, STK10,
GOLT1B, CD69, PIR, SST, AEBP1, REG1A, CFD, IFI27, FRZB, CIAPIN1, POLR2D, SPON1, G0S2, NEFH, FGFR1, MOB4, CCNA2, DCN, PERP, SFN, ID3, RCHY1, TFPI2, PSAT1, NELL2,
HSPA6, MT1M, PLS3, TFRC, TSPAN7, F2RL1, RARRES2, GGH, CYP4B1, NEAT1, MDK, AZGP1, SKAP2, SERPINB1, S100P, VAMP1, CEACAM6, STEAP1, E2F5, COMP, CALCA, MALL, NAMPT, CXADR, NUDT9,
WTAP, PRKAR2B, SSX1, BTG3, CPA3, EDNRB, TM4SF1, CCL19, BAG2, CSRP2, ELN, CHRDL1, IMPA1, ITIH5, TCIM, HSPA1A, ECM2, ABCA8, RGCC, TAC1, EMP1, PLA2G2A, PSMC6, DDX3X, CRYAB,
LPAR6, ADGRG2, IFRD1, MAGEA3, DMTF1, S100A2, KRT6A, TPSAB1, ACKR1, ADIPOQ, MAMLD1, CYB5A, SCNN1A, UXS1, PNN, HMGN3, SORBS1, COL16A1, POU4F1, SNCG, CALCB, CLCA4, GPX2, SLC25A46, CACNA2D2,
SERPINB9, PLIN1, HSPE1, CXCL2, AOPEP, SELENBP1, AKAP8, PTGDS, MAL, HTR2B, MAGEA1, CASP7, NR4A2, TUBA4A, DCK, TAX1BP3, HIGD1A, ARL4A, MAP1LC3B, GREM1, PRSS3, NMU, SKIC2, HSPH1, VAV3,
PCP4, FOXO1, FMOD, JCHAIN, AP1S2, GULP1, PTN, TMEM135, CD58, INPP4B, MAN1A1, GTF2B, MYO1B, DSG1, SLC39A8, NPY1R, GJA1, CLDND1, CASP8, CLIC5, CCN3, NCOA2, HPGD, ETNK1, LUM,
DDIT3, RRM2, VSNL1, CHCHD7, ANXA1, ABHD3, CDO1, RHOF, DNAJB1, SLBP, C4BPB, ATP1A2, TGIF1, CYTL1, CDC42, HMGA1, CCL20, CEACAM5, PPP1R2, TES, AKR1B10, FABP4, CRY1, BIRC3, UCP2,
CEBPG, CLEC2B, UGT2B28, CPE, ARMC1, OSBPL10, CAPZA2, STAM, SH3BGRL3, ITM2C, GNG11, CDKN1A, CCNB1, GPA33, ALDH3A1, TMEM126B, ZFAND1, ACOT13, HSPA4L, SNAP23, TRIP12, DNM1L, AOC3, CLEC3B, TCP1,
SYBU, CD36, LGALS13, TCTA, ODC1, ZC3H15, AREG, UPF3B, LIAS, SEPTIN11, CYP26B1, CLDN1, BMP4, PON2, S100A14, KIAA0232, CMAS, UGT2B17, ME1, HTATIP2, VCPKMT, ACOT9, GSR

Decreased expression (250):
DLK1, SPOCK1, ANPEP, SPARC, KIF20A, OXTR, DPYD, ZBTB38, SFRP1, ADO, CAMK2N1, PITX3, GUCY2C, KCNN4, SRC, PRKCA, DAB2, ADGRE1, IGFBP5, FBP1, CTSB, PLOD2, CTSL, DKK1, MYOF,
GOLM1, HNMT, TLK2, GRB7, IDH2, PDP1, DAPK1, FJX1, GSDME, SOBP, ZDHHC6, GNAS, RBPMS, TRAPPC3, GAPDH, DENND2D, ADCY9, MEIS2, DPYSL3, MTMR11, P4HB, VCAN, FBN2, GALNT10, DHTKD1,
TIMM22, A2M, C3, CA9, LOXL2, ATXN1, PADI2, TNC, NIBAN1, PRKCQ, PNMA2, COL4A5, NHERF1, RGS4, COQ8A, SLC2A10, PBX1, ALDH1A3, STXBP2, EFEMP1, ZNF395, NELL1, DRAM1, BASP1, ADM,
LIMA1, NFAT5, LGALS1, TIMP1, GALNT6, HERPUD1, H2AC25, HOMER3, CDH13, RPN2, RFTN1, AK4, RNASE2, SCAND1, C1orf115, MMP1, SPRED2, ALAD, PDGFRA, CA12, SLC6A8, ANXA6, TRPS1, RXRA, SOX11,
ALCAM, TNFSF10, NUCKS1, PLCB1, BPIFA1, PRPF4, IL6ST, LMNB2, WASHC4, AKAP1, CCDC47, PRG2, RNF130, COLEC12, ZNF91, FARP1, ATP5MC2, ELP1, PPP1R3C, WNT5A, IGSF3, SMYD3, RFNG, PBX3, SMARCD2,
TUBB6, CTSH, ZNF148, GREB1, TEX2, IPO13, SEMA4C, NR2F2, NRGN, PTCH1, DIRAS3, DIAPH2, NANS, PACSIN3, C1QL1, GNAQ, PEG3, TMEM158, LGALS3, TBL1X, KIF13B, ENC1, WWC1, RAP2A, TNS3,
TLE4, ZCCHC14, ABCC3, FBXL7, RPL36, ANO1, APPBP2, BBX, KRT7, EEF2, SPINK2, MUC5B, MYBPC1, FSTL1, ATP9A, SLC26A2, HS3ST3A1, HK1, ZW10, PRPF19, IMPDH2, TNIK, ECHDC2, IER2, XPO7,
MCOLN1, USP13, ALDH9A1, TOR1A, PLK1, NOP53, SH3GL3, RAD23B, COL4A6, RAB40B, SLC27A3, AKR7A2, TFAP2C, ZHX3, ERBB4, CXCL14, HMG20B, ADAM12, SF3B3, NNMT, PPP2R3A, SOAT1, P2RX4, ITGB4, PDE8B,
NACC2, CNNM3, OSMR, SLC39A14, MED22, CES1, GLG1, TBC1D9B, SERPINA1, CSRP3, ABCA1, TMEM214, CPVL, EIF4B, NANOG, SIRPA, CIT, STOM, BAMBI, CDK14, AKT3, FAM120A, NT5E, CHST7, CLDN10,
LDOC1, SLC22A4, KCNJ15, CPQ, CHI3L2, SLC47A1, EMX2, SUCLG2, IARS2, ELF5, CALR, IL1RAP, GABRP, PTPRK, PURA, MANF, NFIB, LIG1, ATP11B, MRPS2, TIMM9, PDIA3, VWA8, FRAT2, KIF3B
